Organism: Homo sapiens
Source: Enrichr library LINCS L1000 Chem Pert Consensus Sigs
Set type: genes differentially expressed after treatment with a drug or compound
Resource: https://maayanlab.cloud/sigcom-lincs/#/Download

Up-regulated or higher (245):
TACSTD2, HMGN3, KRT7, TPSB2, PDCD10, ID1, BSG, CADM1, EXT1, HDAC9, CDCA4, TPCN1, HACD1, RBM3, RRS1, GTPBP8, P3H2, SVIL, CORO1C, SFN, CSTA, PPP1R1A, PPM1H, PCSK1, CCN5,
SEL1L3, ACLY, CAPRIN1, DSP, RTN3, CAPRIN2, EML4, INAVA, SLC7A5, IPO13, NVL, PEG10, MYBL1, CREB1, GCHFR, SLC2A3, NMU, GSE1, TGFB1, PAX6, CD79A, RAB5C, CHAC1, ASPH, FXYD2,
AFP, ARPC5, SPINK1, ODC1, RCAN2, EIF5, PMM2, GLS, CEMIP, FCMR, HLA-DQA1, STMN2, TAX1BP3, CSDE1, RBP4, MAL, PKP1, PLS3, CHGB, RGS17, RECK, MBP, F2RL1, PMP22, KRT13,
SPRR1B, CLGN, ITPR3, TRIB2, ACTR2, DEK, PIP, FOXF2, SCG2, CLEC2B, APOA2, LIMCH1, THBS2, RAB11FIP2, CDCP1, HMGA1, CTSD, AP1S2, APLP2, KPNA2, RHOBTB3, INSM1, CYBA, GPNMB, MRPL12,
PLCXD1, PRSS1, ABHD17A, FBLN5, NUAK1, STC1, SLC25A14, BEX4, HSPA8, GPX3, DNAJC6, CRISP3, EXOC5, AIDA, SEMA3C, APOH, PBX3, YME1L1, CEBPG, TAGLN2, GCH1, TNIK, CPE, SGPP1, MMP7,
VLDLR, MAP1B, CCNB1, KRT19, DLC1, CTNND1, MLLT3, TPSAB1, LIMA1, DMBT1, FGFR3, DLK1, ASNS, LCP1, CCN1, BCAS3, NELL2, JAG1, WASHC4, EPS8L2, FST, LIN28A, ZNF652, UBR7, LXN,
HACD3, SGCE, FABP6, EHBP1, DCT, SUN1, ASS1, HLA-DQB2, TFPI2, JCHAIN, CITED2, MAMLD1, ZFPM2, IDE, NRP1, LITAF, CD52, DAZAP2, C7, KLHDC3, KRT18, ELN, LAMB1, SMAD1, FOLR1,
CSE1L, AKR1B1, TNFRSF11B, IDO1, NR1D2, PON3, ADD3, MFAP4, RAN, PHACTR2, ANK3, RBM34, RPL10, PERP, CKB, CXCL9, PLS1, PNMA2, ANK2, ADAMTS1, SPAG6, DNAAF5, REG1A, KCNS3, SDCBP,
GALNT14, PLK2, CXADR, INA, DEGS1, PRKAR2B, CD40, CHGA, GNAS, EDIL3, F3, GABRE, KYNU, REG1B, BEX3, ABHD6, KRT6A, HES1, STEAP3, PKM, DGKZ, TPM4, DPYD, MAP7, AKR1C2,
ADH1B, LAPTM4B, CPVL, DUOX2, OAZ1, ARHGAP15, TFRC, L1CAM, KCTD12, XPOT, DUSP1, HEG1, HMGB2, COQ8A, CD44, E2F2, GNG11, CELA3A, SV2B, TRAF5

Down-regulated or lower (247):
MT1M, CDIPT, SPARCL1, DMD, FCER1G, EZR, SCGB1D2, GPM6B, CDC42EP4, GREB1, ZNF516, BCL2A1, HTATIP2, HPGD, APOE, VCAM1, UQCRH, PCNA, LIMS1, CLPX, ARHGEF40, NFATC3, GRIA2, HEY2, XBP1,
NCAN, RAB40B, SCUBE2, SOX9, MS4A3, SYNM, EPHB3, GJA1, PCLAF, KLK10, AQP9, POLR1D, COL5A2, CD93, AKAP12, ELANE, S100A12, GAREM1, STIMATE, KANK1, MT2A, TFF1, IFI44, CLEC11A, ZNF586,
HERC5, SEC14L1, IFIT1, TMEM100, LRRFIP1, MYBPC1, SERPINB9, TNFAIP6, LTF, FABP4, RAPGEF2, DNAJA3, ISG20, ISG15, IFI6, RCBTB2, MT1H, CEACAM1, EGR3, MT1HL1, FCN1, SDC3, LEF1, ERAP1, PUF60,
ADIRF, DNTT, FOSL2, PTPRE, FGFR1, MSX1, METRN, NT5E, IGF1, ERBB3, WIF1, SEC62, LYZ, PTCH1, IL17RB, ALDH1A3, DCHS1, ITM2C, AQP1, MYB, SCGB2A2, NES, MBOAT7, F13A1, LPIN2,
CD53, RASSF2, SCRG1, MYRIP, NKG7, MAOB, TFF3, STOM, MAPKAPK2, CHODL, SRGN, LAMP5, SIAH2, GOLM1, CTSH, CLU, BAALC, CX3CL1, ISLR, DIO2, TCN1, CSGALNACT1, INSR, MRPS16, HMOX1,
GPX7, UQCRQ, CD200, FOXO1, FCGR3B, ABAT, MMP9, LSM5, NAT1, PPARG, AMPH, KCNMB1, TBX3, EEF1D, SORBS1, RGS2, RABEP2, APOD, MYL6B, PHLDA1, PGF, OLIG2, TYMS, LGALS4, CCL4,
FBXL12, CIAO3, CHST15, TPM2, NINJ1, COL3A1, CXCL3, MT1E, CYTL1, FBXO11, STEAP1, SCRIB, PHLPP1, CHSY1, CA2, SPRY1, TLE4, MGLL, ZMAT3, FBN2, IFI44L, OLFML3, CLK4, TXNL4A, TMT1A,
PLBD1, PELI1, CEACAM5, TGFB1I1, ESR1, TXN, SLC2A10, RAB11FIP1, MAFB, MT1F, NME4, OAS1, HBB, CALML4, MX1, MTMR11, IGFBP2, OLFML2B, BCHE, MATN2, ERLIN2, EPHB2, MPO, FCGRT, MAP3K8,
TMEM176B, MYLK, PSPC1, SLC39A14, EYA2, JMJD6, TXNL1, SAT1, CD14, MPPED2, CXCL5, OXTR, TRPS1, SLC22A4, CAMLG, SLC39A6, USP6NL, TRH, MTUS1, A2M, CHMP2A, ARG1, ANO1, S100P, BLNK,
EFNB2, MT1X, SORL1, TAF1D, SPP1, MT1G, NXT2, C5AR1, LILRA2, GAB2, ELOB, NTRK2, ADAMTS5, PROM1, HEPH, OAS2, LDLRAD4, PSTPIP2, KLK6, LRP4, EDN3, AMACR

Set: Rifaximin
